Nucleotide Hexim1 Cell-Specific Rna-Seq2 GSE68040 1
Homo sapiens, Enrichr library RNAseq Automatic GEO Signatures Human

Study: GSE68040
Set type: genes differentially expressed between conditions of a GEO RNA-seq study

Up-regulated or higher (250):
NDUFAF3, RDX, NT5E, NEFL, CLIP4, CLDND1, PPEF2, RAB8B, TTC13, ADAM21, GPR107, BET1L, SURF1, RCBTB1, SLC50A1, SLC16A4, EEF1A2, RNF145, GPR158, HRH1, HTRA2, MYL12A, ASPH, CXorf38, ZC3H11A,
ZKSCAN1, FLOT1, HMGCL, ANTXR2, QARS, SCRN1, SLFN5, LTBR, RBCK1, ERMP1, AL354822.1, LDAH, G6PD, RWDD2B, CD99L2, ERCC2, TCAF1, MEGF8, SLC30A6, SETD7, MDM2, SLC25A20, TMEM123, LEPROT, CUL7,
CPS1, SRPX2, GLS, SAMD9L, SPRED3, VPS13C, LRPPRC, CIRBP, TPM4, ALPK2, MOCOS, TMEM126B, CHPF2, TXNRD1, CUEDC2, RIC8A, MR1, POLR1F, NUCKS1, MAP4, UQCRFS1, ZNF641, PIEZO1, CUBN, ST6GALNAC4,
NAA38, ZRANB2, CEP20, NUTF2, SLITRK5, RHOBTB3, CDKN1A, ERCC4, RCN1, MOB1B, TNKS2, PKD2, TGFA, LAMB2, PTK2, BTG2, GRAMD1B, MYH15, CD55, ACSL4, DOCK1, TRIM16, CCNG1, KIAA0319L, ADM,
APOLD1, SNX19, ACTA2, AAGAB, KIAA0232, OXR1, CD46, SDC4, HIVEP2, ST3GAL3, UROS, GSDME, AACS, MYL12B, ENC1, GALE, FAM20C, ALDH3A2, PEA15, NF1P8, IL6ST, AGRN, ZBTB6, CBX5, COBL,
GMPR2, PLEKHA2, MCCC1, PPIF, SKA3, ARL6IP5, ING4, ACAD8, SLC2A13, UNC5C, ENOX1, PRKACB, ACSS3, ITGA5, IER5L, SLC25A36, SLC7A11, MAGEA3, NME1-NME2, SEL1L3, CTSB, PKM, TMEM245, MIB1, TGFBI,
WDR26, UBC, TNPO2, FEZ2, H4C9, GOLGA7, PYROXD2, USP40, PARP4, TRIM4, SREBF1, CLCN3, SEMA3C, BRD9, FBXO22, IGF2BP3, FUCA1, BACH1, PAM, HP1BP3, REST, PRKAR1A, AK3, TRIOBP, FUT9,
DYNC2LI1, HMMR, IL10RB, POSTN, EVI5L, SERINC1, ZC3H7A, ACTR2, LRP8, YWHAG, SLC44A1, NIPSNAP1, LOXL4, AC090094.1, ADAM9, CHMP2A, HEXIM1, ID3, FIS1, C21orf91, SLC30A9, DZIP1, ZHX2, TUBB3, SUMF1,
CCNT1, SLC35F6, FAM114A1, KRCC1, SPA17, DDR2, COX15, NEK9, SLC33A2, NME3, SLC9A7, TRIM16L, SECISBP2, MMP16, BECN1, TTC17, PLGRKT, ANTXR1, MALT1, CCDC102B, SDC2, PDE4D, ZNF608, DCAF10, CENPT,
SNX17, TGFBR2, LMBRD2, EVI2A, OGA, SNAPC3, IGKV1OR-3, ANXA6, GNS, AP005901.1, RP3-405J10.2, HTATIP2, NUP210, MELTF, F2R, ZMAT3, DHFR, TSPAN3, AGPAT4, OGFOD3, SLC4A2, GABARAPL1, COL4A5, TNFRSF10B, RP11-322D14.1

Down-regulated or lower (250):
ORC1 MITF BCAR3 CNTNAP3B H2AC6 CUTC IER3 RPS2P5 TRIM28 CCNA1 HNRNPL FTH1 H3-3B SH3TC2 MCM10 PLAT NR2F1 MCM2 CEMIP DKK1 KLF5 NES ATAD3B THOC5 NT5DC3
FST PTX3 FAR2 PYGB MISP CAV1 DUSP4 FZD1 SLC4A7 TSPAN5 CALB1 NGFR PHLDB2 RBM39 LMNB1 RPS2 LAMB3 RPL22L1 ITGB8 KRT81 CDH11 SERPINE2 ABTB3 LY6K HMOX1
TGM2 H3C1 TMEM109 IGFBP6 MEPCE SF3B3 FBXO31 MCM7 ODC1 RRP9 EPOP MOK VASP SMAD6 CPA4 PLEKHG4 RCC1 SLC7A5 ITGB4 SERINC2 ALKBH2 SFN ITGB3 SYT11 DDX39A
SGF29 SLC27A4 DCPS KCNJ2 ADCK2 MARS1 CXXC1 IVNS1ABP ALPP PINK1 NRP1 TMX4 MRI1 CHST11 ARHGAP29 S100A2 FARSA ESM1 H2AC20 ARL4C CHML H2BC4 GAPDH CENPH CAV2
LSM2 THAP11 TCOF1 KRT8 ANKRD1 TLE4 TNS3 H4C5 RHOF SPANXA2 DCAF16 PLK2 TBC1D16 DDX11 H1-10 PFAS RAB20 RPSA COPS7A NELFA MAT2A FZD8 SHROOM2 IGFBP4 IL33R
RABEP2 POLR3C H2AC11 AP3S1 ITGA6 ALDH1A3 TARBP1 HMGA1 UPP1 ATP8B2 SLC3A2 H1-5 HAPLN1 HSPA1A IFRD1 UBASH3B NMNAT2 GPR153 HNRNPDL POLR1G VGF ADRM1 NNMT SAMD1 KRT7
AJAP1 AMIGO2 CEP55 ZMYND8 MYO10 EXO1 IDH1 KRT14 PLIN4 CROCC H2BC9 S100A6 ITPK1 PRPF19 H4C3 SAV1 PTPRR THBS1 PRMT5 CTSC H1-4 SAPCD2 CRIM1 TTC7A KRT18
CDT1 PTMA CALB2 RALGPS2 SIPA1L2 PCDH9 ITGB5 HSPA8 H3C7 DPYSL3 TIMP3 SLC20A1 CITED2 RBM6 CXCL1 H3C8 WDR74 SOCS3 UBB FBXO27 UHRF1 PRSS23 SFRP1 HSPA1B FSTL3
H3-7 C12orf57 TMSB4X GJB3 TNFRSF8 AKAP12 LRATD2 ADI1 KCTD15 H4C8 H2AC13 H2BC13 DDX46 SFPQ MYO1E RRM2 PDE1C SERPINB7 DDIT4 GPRC5A PHF14 ITGB7 HOMER3 RPP25 CEP15
CAPS HR PTBP1 HNRNPA1 MT2A NIBAN1 SCG5 EEF1A1 AKR1C2 SPANXA1 PAGR1 DUSP6 UTP18 H2BC26 PMF1 FUBP1 SEMA7A AREG ISG20 SDC1 TINAGL1 IL18 MXI1 FERMT1 IGFBP3
